CPC017 A549 6H-trichostatin a-10.0
Homo sapiens, Enrichr library LINCS L1000 Chem Pert

Set type: genes differentially expressed after treatment with a drug or compound
Resource: https://clue.io/

Up-regulated or higher (155):
ABI2, ABR, ABRAXAS2, ACADL, ACKR4, ACOX1, ACOX3, ACTN2, ADD3, AHCYL2, AIRIM, AKR1C2, ALAD, ALAS1, ANGEL2, APBB2, APOE, ARF3, ARHGAP28, ARL4C, ATF4, ATP6V0A2, ATXN2L, BAX, BEX4,
BIRC2, BMP3, C11orf71, C9ORF38, CA12, CACNA1D, CALCRL, CAMK2B, CAPN9, CASQ2, CCDC144A, CCDC91, CCKBR, CCNA1, CCNA2, CCNC, CD164, CD33, CD80, CDKN2A, CDS2, CEP68, CEP72, CFH, CHML,
CHRDL1, CLEC16A, CLU, CNOT3, CNOT8, COCH, COL18A1, COL1A1, COPZ2, CORO1A, CREG1, CRISP1, CTBP2, CYP51A1, DAPK1, DDX42, DDX52, DHRS12, DMTN, DNAH3, DNASE1L3, DNMT3L, DPT, DST, EIF2D,
ELK1, ELP4, ENSA, ETV2, F7, FAH, FAM182B, FBN1, FBXO24, FOSL2, FRS2, FUT1, GABRA6, GADD45A, GHR, GNAI3, GNAQ, GOLGA1, GP6, GRK6, GTF2H3, H2AX, HAB1, HMOX2, HSPH1,
HTR5A, IFI44L, IFT81, IGFBP1, IGHM, IL22RA1, ITIH3, ITSN1, JAG2, JAK3, JUN, KIAA0753, KIR3DL1, MCOLN1, MELK, MIA2, MLLT11, MPIG6B, NOTCH1, NPM1, NPY, NRF1, NRXN2, NSG2, NT5C,
OLFML2B, P4HTM, PAGR1, PATJ, PKP3, POGLUT2, RELB, RENBP, RETREG2, REX1BD, SDHAF3, SIRT3, TAF7L, TAF9B, TCF20, TCP10L3, TCP11L1, TEDC2, TFCP2, THRA, VCAM1, VWA7, XK, ZC3H7B, ZNF451,
ZNF586, ZNF593, ZNF821, ZNF83, ZNF91

Down-regulated or lower (133):
AASDHPPT, ACTR2, ADAM11, ADAM12, ADM, AGER, AGK, AIMP2, AKAP9, AKR1C1, ALX3, AMACR, ANXA2P3, ARHGAP25, ARID5B, ASB9, ASMT, ATP2C1, ATP6V1C1, ATP9A, AURKA, B3GALT1, BAHCC1, BAIAP3, BAZ2A,
BBIP1, BBS4, BCR, BHLHE40, BMP4, BMP6, BNC2, BTBD3, C11ORF48, CACNA1I, CALY, CASKIN2, CCDC81, CCL5, CD207, CD47, CDHR1, CDK5RAP3, CDKN1C, CEP85, CGGBP1, CHD3, CHL1, CLN3, CNN3,
COPZ1, COX5B, CROCC, CRYBB1, CSPG5, CYTH1, DKK3, DMAC2L, DNAJB5, DOCK6, DPP6, DSP, DYRK1B, EHMT1, EIF1AX, ELK4, EP300, EPHA4, EPS8L2, ERAP1, ERGIC3, ERLIN1, EXOSC4, EYA2, FAM120A,
FAM149B1, FBN1, FBXO11, FDFT1, FHL2, GABRR2, GAPDH, GINS1, GNAT1, GOLPH3, GPAA1, GPRASP3, GTF2H5, GYS1, HEG1, HFE, HIP1R, HLA-DMA, IFNA2, ITCH, ITFG2, JMJD6, KCND3, LDB3, LINC00574,
LINC01565, LOC100170939, LPGAT1, METTL4, MPP3, MST1R, MTCL1, NALF2, NIPSNAP1, NOC2L, NOSIP, NUSAP1, OR7A5, PCM1, PGGT1B, PRR15L, RAC2, RECK, RFX5, RPAP1, SGF29, SH3BP5, SMNDC1, STAT5B, TMCO1,
TMEM258, TSKU, TSPAN4, USP14, VPS72, XBP1, ZNF148, ZNF395
